NELFA
Homo sapiens, Harmonizome dataset LINCS L1000 CMAP CRISPR Knockout Consensus Signatures

negative elongation factor complex member A. This gene is expressed ubiquitously with higher levels in fetal than in adult tissues. It encodes a protein sharing 93% sequence identity with the mouse protein. Wolf-Hirschhorn syndrome (WHS) is a malformation syndrome associated with a hemizygous deletion of the distal short arm of chromosome 4. This gene is mapped to the 165 kb WHS critical region, and may play a role in the phenotype of the WHS or Pitt-Rogers-Danks syndrome. The encoded protein is found to be capable of reacting with HLA-A2-restricted and tumor-specific cytotoxic T lymphocytes, suggesting a target for use in specific immunotherapy for a large number of cancer patients. This protein has also been shown to be a member of the NELF (negative elongation factor) protein complex that participates in the regulation of RNA polymerase II transcription elongation. [provided by RefSeq, Jul 2008] (NCBI Entrez Gene Database, 7469)

Link: https://ncbi.nlm.nih.gov/gene/7469
Set type: gene perturbation
Association: gene-gene associations by differential expression of gene A following perturbation of gene B
Measurement: gene expression by L1000 assay

Increased expression (250):
AKR1B10, IKBKE, ALDH1A1, TNFSF10, LXN, ABCG2, LY96, COG7, RARRES1, GCNT3, CD59, CXCL8, KYNU, ANXA1, KRT81, ATP6V1D, ROBO1, PHLDA1, KRT13, CTSC, GBP2, GZMA, BCL2A1, OPN3, S100A7,
SFRP1, NMRK1, MGST3, TGM2, AIM2, SLC1A1, RASSF2, GIMAP4, ARHGEF3, CEACAM5, SAT1, TLR4, ENTPD1, SPRR3, TCN1, SERPINB9, PSIP1, CAMK2N1, KMO, CSRP3, MRPS16, MARCKS, MFSD1, EDN3, MYOF,
ETHE1, CXCL5, YIPF5, IFI27, ASPH, PTPRN2, TRIM22, IL1RN, CTSB, GBP1, C1QA, PRKCH, CD48, GLIPR1, ALDH9A1, OAS1, IFI16, CXCL10, HPGD, KCNN4, C1orf54, LPAR6, IL1B, TNFSF4, SERPINB1,
FXYD3, CCR5, TGFBR2, COPA, SERPINB3, CD86, MMP12, GDE1, PI3, SLC38A6, ZNF277, CRNN, NAGK, CYP3A5, TIMM9, IFI44L, CNIH1, MCOLN1, ADAM19, KCNJ2, GUSBP3, PALLD, PRNP, F2RL1, S100A11,
LY6D, SERPINB4, HNMT, LITAF, ETFB, EPB41L3, SLC16A4, COL15A1, ATP6V0E1, SLC4A4, SLC7A7, TM9SF3, ANXA2P2, CSTB, HLA-DRB1, EGR2, TXNDC15, RALB, GMPR2, LPXN, F2R, IFIH1, PIN1, SLC12A2, WASHC4,
SMPDL3A, PSAP, BST2, GYPC, SPATS2L, IGBP1, ACP6, GPR137B, MCTP1, RTCA, SCD5, HLA-DQA1, ALDH1A3, EIF3M, ACP5, LAMA4, COG5, CETN2, ISG20, COL5A2, ZMAT3, PLIN3, ARL14, SELL, CXCL13,
F5, CAV2, SAMD9, SNCAIP, CCL4, ANXA5, CXCL11, NPIPB3, NELL1, CREM, LGALS3BP, STX12, TMEM230, CHST11, CLEC2D, PBX1, ADAMDEC1, CLDND1, ZNF652, RGS10, MUC5B, MVP, RHCG, GASK1B, SNAPC3,
CLCA4, TMPRSS11E, PARP4, IL27RA, SCEL, GNS, UFC1, TSPAN31, DAD1, TMPRSS11D, SEL1L3, GPR171, GTF2H5, COMMD10, CPQ, TM4SF4, H2BC5, DYNLL1, CCL5, SSX1, ARPC3, AP1S2, TMPRSS4, TMEM100, CD96,
TRIM16, DCBLD2, ALDH3A1, CTSS, FIS1, MRPS33, IL18, HLA-DMB, PNMA1, GALNT12, SP110, ADAM28, SKIC8, ITGAV, TNFRSF12A, MXRA5, SULT1C2, KAT2B, NELL2, CLIP1, ARL6IP5, GPX2, GZMB, RSL1D1, PTPRG,
LASP1, CXCR6, NQO1, TFEC, ATP6V1C1, ITK, NFE2L3, OAS2, SLAMF7, REEP5, ATP5PD, GRAMD2B, CD3D, MS4A4A, GOLGA8A, A2M, HLA-DRA, FOSB, SLC16A2, FGD6, SLC6A14, CD53, OCRL, TFF3, GIMAP6

Decreased expression (248):
GATA3, CHKB, LTF, AQP3, TPSAB1, CXCL14, FST, MAP7, DCLK1, SSBP2, SLC38A1, CDC20, ZNF423, GAL, SCUBE2, TFPI2, FASN, ARHGAP29, TNNT1, DDAH1, TUBA4A, ODC1, FGFR3, KCNS3, DLK1,
RPIA, ADCY1, G0S2, CBS, ELN, IRX5, GNAS, CCNF, PLK1, H1-10, FOXM1, COQ8A, PKM, FOLR1, SIKE1, ENO3, SORBS3, TARDBP, KLK5, BIN1, LAMP5, AKR1C2, NSD2, HMGB2, RAP1GAP2,
COL6A2, TMSB15A, HOXC10, AKR1C1, UCP2, PPP1R13B, CHI3L1, INTS1, NEFM, MT1M, DACH1, EFHD1, PPP1R3C, GPSM2, SUPV3L1, AEBP1, CTSV, CIT, ADIRF, LPAR1, BCAT2, DEFA4, STC2, HNRNPD, DPYSL2,
ZBTB18, MCM5, DHCR24, INSIG1, PCP4, CACNA2D2, PCOLCE, CLEC3B, CA2, YKT6, AMOTL2, NUSAP1, CAMP, HAUS3, FADS1, CD9, RBBP8, AHSG, CEACAM8, ARG1, LMNB2, FERMT2, SF3A2, SLC3A1, DNMT3A,
ASS1, STK26, PIK3R1, GINS1, CPE, TACC3, RTN2, FXYD1, HDGF, ZIC1, BANP, BPI, NEFH, RCAN2, APOA2, APMAP, NDRG1, KIF18B, LY6E, AZGP1, KLF11, HMGB1, KRAS, PRUNE2, SRRM1,
CX3CR1, NINJ2, PHGDH, IDH2, P3H2, PSD3, POLE, GEMIN4, PTP4A2, BAZ1B, COMP, VAMP2, IRAK1, PIMREG, ELANE, C2CD2, ANP32E, EXPH5, GUSB, RAPGEF5, ZNF329, FBLN2, CLDN3, AURKB, PCOLCE2,
COBLL1, CXCL3, SLC29A1, CHEK2, PRKD3, RAB8A, GSE1, NIBAN1, TIMM22, GRK2, NPY, AGT, PDGFA, TBC1D16, ANPEP, ACVR1B, ERBB4, H2AX, NMU, NNMT, NRGN, RIMS3, SUV39H1, BGN, CHMP6,
KLF2, SHOX2, TGFB1, JAG2, CKM, AUTS2, RAPSN, SMC1A, MTARC1, JUND, KIF13B, CREB1, CCN3, POLD2, TXLNA, ADCY2, NVL, IPO13, ZNF395, ZBTB16, PFKFB3, CDCA8, MAD1L1, PHF10, HERC2,
AKR1C3, SLC66A2, GTF2IRD1, ADGRA3, CHKA, INTS15, HNRNPA3, THOC6, ABCA2, LOX, MCM2, AURKA, PITX3, SYNE3, TNFAIP6, PABPC4, ARHGEF10, GTSE1, PPP1R1A, DGCR8, MB, SPRY2, ANGPTL2, TCF7L1, SERPINI1,
CRLF1, PCSK6, SNX7, IGFBP1, TMT1A, PSTPIP2, CHD1L, RNF138, H1-0, CRYM, REEP1, MXRA7, FEN1, TUBB2B, EIF3B, DKFZP586I1420, RYBP, AMBP, HNRNPM, TYMS, PRKCI, FUBP1, FRZB
